Set: BC-72-DZ30_1uM
Species: Homo sapiens
Database: Harmonizome dataset NIBR DRUG-seq U2OS MoA Box Gene Expression Profiles
Description: Dose=1uM, Kinetin, PINK1 agonist;IKBKAP mRNA splicing corrector targeting ELP1, PINK1 (Novartis, 3830)
Link: https://pubchem.ncbi.nlm.nih.gov/compound/3830
Set type: drug perturbation
Association: gene-drug perturbation associations by differential expression of gene following drug perturbation
Measurement: gene expression by RNA-seq

Increased expression (85):
APRT, TIMP1, CST3, SSR4, CSNK2B, IFITM3, RPL28, NDUFA11, CSNK1E, CDC20, CIB1, MORF4L2, SEC61A1, TMEM147, KRT17, SOHLH1, SCO2, PSMB3, FAU, ECI1, COX8A, LGALS1, SCAND1, RPS15, LGALS3BP,
HMGA1, AP2S1, CTSD, COX5B, MCM4, RHOG, C12orf57, TMEM160, CRABP2, PRAF2, PHPT1, MFAP2, TK1, BLVRB, TBCB, RPS5, NOC4L, ZNF593, ARPP19, IER3, NDUFA3, GNAS, RABAC1, RNF145, FTL,
POLD2, TMEM258, CXCL14, TUBB, NDUFB10, METRN, SHC1, ROMO1, KLF16, UBXN6, GPSM1, POLR2L, PTOV1, HSPB1, CASTOR1, S100A9, MDFI, DDIT4, NAA38, CRTAP, LINC02762, WDR13, S100A2, MAP7D1, HGS,
PSMB6, IMPDH2, RPL15, LTBR, RPL37A, SELENOM, OLFML3, POLR2M, POC1B-GALNT4, LSR

Decreased expression (243):
DHRS2, HNRNPD, RPL12, FXN, RPL3, STMN1, CLPTM1L, RBM3, PTMA, XAGE1A, MAGEA4, HEXIM1, EEF1A1, MAP1LC3B, S100A10, TAF9, OCIAD1, TMA7, RPL34, RSL24D1, RPS27A, HNRNPA2B1, RPS23, RPS17, SPPL2A,
FHL2, LAMTOR5, CCT6A, TRIAP1, RPL27A, DNAJC5, DBI, RPL6, TNPO1, HSPA8, HLA-B, WDR33, PSMC5, PDZD11, MRPL45, RPL4, GNB1, RAN, TMEM43, SALL2, MTCH1, FECH, COXFA4, KRT10, RPL14,
TUBB6, RPL5, CELF1, RPL10A, PNMA1, RPS12, RPL11, EIF4G2, DYNC1H1, RPS20, SNRPC, RPL7A, FAM241B, CNDP2, CDKN2D, RSAD1, PABPC4, ISCU, RPS27L, NIN, CHCHD2, USP30, SEC61B, TXNL4A, RPS8,
SUN3, RPL30, FAM168B, SRSF9, ALDH3B1, METTL5, RAB32, PRPSAP1, PCLAF, MRM2, HNRNPM, FSTL1, CALM2, FKBP3, RPL36AL, MAGEA11, FEM1B, PKNOX1, VCP, NMT2, UQCRH, TPT1, ST13, DYNLL1, LDHB,
HSPA14, RPL27, RPL19, LIMD1, PSMD8, RILPL2, RPL36A-HNRNPH2, TOMM40L, ZBED11, SYNCRIP, NDN, RCCD1, TMEM9B, CYB5A, TOE1, SNCG, ANXA5, EIF1, SRP9, TRAF3, MTHFD2, CACYBP, ATP5PF, NFS1, RPL8,
PPRC1, RPL32, RAB34, TRIM44, MRFAP1, RAB21, MRAS, PLPBP, PRDX1, TOMM34, MAOA, MAPK1, COA4, PLIN2, REXO2, MRPS35, VPS53, MELK, NIPSNAP2, FEN1, MAPRE1, ATP11A, EIF3B, KNSTRN, ACTR10,
CBX1, PSD3, EZR, DHX9, SMIM10L1, ACTG1, NDUFS2, GGA2, NSG1, PSMB4, SRSF7, GMPR2, DUT, GTF2B, CSDE1, SFR1, CHMP1B, HSD17B11, CPA5, EIF5, XRCC6, DDX5, BFAR, SRSF4, CIAO2A,
MCM8, NME1-NME2, CHCHD1, COX6C, ARHGEF19, UQCRQ, HINT1, SPIRE2, HNRNPH3, ATP5MG, RSRC2, SEC13, KTN1, WDR27, CDK7, TM9SF1, EEF1D, RPL17-C18orf32, TMED10, PSMD2, OLA1, CCDC6, RNF7, OCIAD2, DEGS1,
STAT5B, RHOBTB3, MMADHC, ARIH2, RPS6, XPO1, COA1, DNMT1, TRIP4, ARID4B, RPL9, TYW3, CLTA, ELAC2, RPLP0, VMP1, CDC42, CNPPD1, PCBP1, GTPBP4, ENOPH1, MYL12A, DCAF12, UBE4B, NSMCE4A,
VIM, FUBP3, ELAVL1, COA3, MCL1, ARMC10, MPZL1, PARK7, DNAJC19, TOP3A, GTF3C4, RPS14, BEX2, DPH3, GTF3C6, GINM1, USP1, ALDH9A1
